Gene set: CPC009 PC3 24H-BRD-A42737819-10.0
Species: Homo sapiens
Database: Enrichr library LINCS L1000 Chem Pert
Set type: genes differentially expressed after treatment with a drug or compound
Resource: https://clue.io/

Up-regulated or higher (31):
ABI2 ARID1A ARIH1 ATP6V0C BMP10 CASP6 CAST CD8B CLDN15 CYP51A1 DMWD ECEL1 EPOR ERG GPAA1 LAMB4 MAP2K2 MTMR7 NBR1 NCR3 NPC1 NR3C1 NR3C2 NTRK2 OXCT1
PHKB PIK3R3 RPA2 SGF29 SLC14A2 TMT1A

Down-regulated or lower (28):
- CES3 (carboxylesterase 3)
- CCL5 (C-C motif chemokine ligand 5)
- LSR (lipolysis stimulated lipoprotein receptor)
- ITSN2 (intersectin 2)
- CNOT4 (CCR4-NOT transcription complex subunit 4)
- DUSP3 (dual specificity phosphatase 3)
- CLN3 (CLN3 lysosomal/endosomal transmembrane protein, battenin)
- GM2A (ganglioside GM2 activator)
- FLAD1 (flavin adenine dinucleotide synthetase 1)
- CAPN3 (calpain 3)
- CASKIN2 (CASK interacting protein 2)
- EHMT1 (euchromatic histone lysine methyltransferase 1)
- CALY (calcyon neuron specific vesicular protein)
- RUVBL1 (RuvB like AAA ATPase 1)
- RAB11B (RAB11B, member RAS oncogene family)
- AMD1 (adenosylmethionine decarboxylase 1)
- SYPL1 (synaptophysin like 1)
- MYL9 (myosin light chain 9)
- BLK (BLK proto-oncogene, Src family tyrosine kinase)
- BNC2 (basonuclin zinc finger protein 2)
- TM9SF3 (transmembrane 9 superfamily member 3)
- NCKAP1 (NCK associated protein 1)
- EP300 (EP300 lysine acetyltransferase)
- CDKN1A (cyclin dependent kinase inhibitor 1A)
- REEP5 (receptor accessory protein 5)
- LBR (lamin B receptor)
- FLJ42627 (uncharacterized LOC645644)
- NPHP4 (nephrocystin 4)
